Organism: Homo sapiens
Source: Harmonizome dataset Carcinogenome Chemical Perturbation Carcinogenicity Signatures
Set type: small molecule perturbation
Association: gene-small molecule perturbation associations by differential expression of gene following small molecule perturbation
Measurement: gene expression by L1000 assay

Increased expression (24):
- ZNF589 (zinc finger protein 589)
- UBQLN2 (ubiquilin 2)
- ATP11B (ATPase phospholipid transporting 11B (putative))
- NUP133 (nucleoporin 133)
- VAV3 (vav guanine nucleotide exchange factor 3)
- IDE (insulin degrading enzyme)
- PEX11A (peroxisomal biogenesis factor 11 alpha)
- KLHL9 (kelch like family member 9)
- CEBPD (CCAAT enhancer binding protein delta)
- CHN1 (chimerin 1)
- SSBP2 (single stranded DNA binding protein 2)
- TGFB3 (transforming growth factor beta 3)
- PLSCR3 (phospholipid scramblase 3)
- GTF2E2 (general transcription factor IIE subunit 2)
- MAPKAPK5 (MAPK activated protein kinase 5)
- BPHL (biphenyl hydrolase like)
- SATB1 (SATB homeobox 1)
- RANBP6 (RAN binding protein 6)
- JADE2 (jade family PHD finger 2)
- AXIN1 (axin 1)
- HSPA1A (heat shock protein family A (Hsp70) member 1A)
- POGK (pogo transposable element derived with KRAB domain)
- ZIC1 (Zic family zinc finger 1)
- ARL4A (ARF like GTPase 4A)

Decreased expression (44):
- IARS2 (isoleucyl-tRNA synthetase 2, mitochondrial)
- ST6GALNAC2 (ST6 N-acetylgalactosaminide alpha-2,6-sialyltransferase 2)
- ZNF586 (zinc finger protein 586)
- OXA1L (OXA1L mitochondrial inner membrane insertase)
- CD320 (CD320 molecule)
- LDHD (lactate dehydrogenase D)
- HAT1 (histone acetyltransferase 1)
- DNAJA3 (DnaJ heat shock protein family (Hsp40) member A3)
- DCK (deoxycytidine kinase)
- RGS2 (regulator of G protein signaling 2)
- PKIG (cAMP-dependent protein kinase inhibitor gamma)
- ALDH1A1 (aldehyde dehydrogenase 1 family member A1)
- ACAA1 (acetyl-CoA acyltransferase 1)
- SCAND1 (SCAN domain containing 1)
- FIS1 (fission, mitochondrial 1)
- ZNF660-ZNF197 (ZNF660-ZNF197 readthrough)
- CHIC2 (cysteine rich hydrophobic domain 2)
- DERA (deoxyribose-phosphate aldolase)
- NOC2L (NOC2 like nucleolar associated transcriptional repressor)
- PDHX (pyruvate dehydrogenase complex component X)
- PRPF4 (pre-mRNA splicing tri-snRNP complex factor PRPF4)
- ROS1 (ROS proto-oncogene 1, receptor tyrosine kinase)
- CACNA1S (calcium voltage-gated channel subunit alpha1 S)
- NKX2-8 (NK2 homeobox 8)
- ZBP1 (Z-DNA binding protein 1)
- APOBEC3F (apolipoprotein B mRNA editing enzyme catalytic subunit 3F)
- FUT5 (fucosyltransferase 5)
- S1PR2 (sphingosine-1-phosphate receptor 2)
- S100PBP (S100P binding protein)
- CHAF1B (chromatin assembly factor 1 subunit B)
- THAP4 (THAP domain containing 4)
- FBXO24 (F-box protein 24)
- MUL1 (mitochondrial E3 ubiquitin protein ligase 1)
- B2M (beta-2-microglobulin)
- KLF2 (KLF transcription factor 2)
- NDUFA10 (NADH:ubiquinone oxidoreductase subunit A10)
- ERO1A (endoplasmic reticulum oxidoreductase 1 alpha)
- DHX40 (DEAH-box helicase 40)
- KCNQ4 (potassium voltage-gated channel subfamily Q member 4)
- UBIAD1 (UbiA prenyltransferase domain containing 1)
- TSHZ2 (teashirt zinc finger homeobox 2)
- AMELX (amelogenin X-linked)
- CCNC (cyclin C)
- HHAT (hedgehog acyltransferase)

Gene list: CRCGN008_HEPG2_24H:E22
diethylstilbestrol 4.97 um perturbation at 24 h in HEPG2 (Carcinogenome)
